# CPC009 HCC515 6H-ribavirin-10.0

Organism: Homo sapiens
Source: Enrichr library LINCS L1000 Chem Pert
Set type: genes differentially expressed after treatment with a drug or compound
Resource: https://clue.io/

Up-regulated or higher (62):
- ABI2 (abl interactor 2)
- ACKR4 (atypical chemokine receptor 4)
- ACOX1 (acyl-CoA oxidase 1)
- ALDH18A1 (aldehyde dehydrogenase 18 family member A1)
- ALDH3A2 (aldehyde dehydrogenase 3 family member A2)
- ALDH3B1 (aldehyde dehydrogenase 3 family member B1)
- AMPD1 (adenosine monophosphate deaminase 1)
- ANKRD36BP2 (ankyrin repeat domain 36B pseudogene 2)
- AP2S1 (adaptor related protein complex 2 subunit sigma 1)
- ARHGAP25 (Rho GTPase activating protein 25)
- ARHGEF7 (Rho guanine nucleotide exchange factor 7)
- ARL6IP1 (ARL6 interacting reticulophagy regulator 1)
- ASMT (acetylserotonin O-methyltransferase)
- ATP2A3 (ATPase sarcoplasmic/endoplasmic reticulum Ca2+ transporting 3)
- ATP8A1 (ATPase phospholipid transporting 8A1)
- B9D2 (B9 domain containing 2)
- BABAM2 (BRISC and BRCA1 A complex member 2)
- BCLAF1 (BCL2 associated transcription factor 1)
- BRAP (BRCA1 associated protein)
- BUB1 (BUB1 mitotic checkpoint serine/threonine kinase)
- C6orf62 (chromosome 6 open reading frame 62)
- CDKN1C (cyclin dependent kinase inhibitor 1C)
- CENPN (centromere protein N)
- CEP135 (centrosomal protein 135)
- CFAP298 (cilia and flagella associated protein 298)
- CFP (complement factor properdin)
- CREBZF (CREB/ATF bZIP transcription factor)
- CYP2A7 (cytochrome P450 family 2 subfamily A member 7)
- DAZAP1 (DAZ associated protein 1)
- DNAJC9 (DnaJ heat shock protein family (Hsp40) member C9)
- DYRK1B (dual specificity tyrosine phosphorylation regulated kinase 1B)
- EGOT (eosinophil granule ontogeny transcript)
- EPS15 (epidermal growth factor receptor pathway substrate 15)
- EPS8 (EGFR pathway substrate 8, signaling adaptor)
- FAM234B (family with sequence similarity 234 member B)
- FGA (fibrinogen alpha chain)
- FSTL3 (follistatin like 3)
- FZD1 (frizzled class receptor 1)
- GATD3 (glutamine amidotransferase class 1 domain containing 3)
- GRK5 (G protein-coupled receptor kinase 5)
- HCG4B (HLA complex group 4B)
- HDC (histidine decarboxylase)
- HNRNPA3 (heterogeneous nuclear ribonucleoprotein A3)
- IFNA2 (interferon alpha 2)
- IGFBP1 (insulin like growth factor binding protein 1)
- IGFBP2 (insulin like growth factor binding protein 2)
- ITGB3 (integrin subunit beta 3)
- NFX1 (nuclear transcription factor, X-box binding 1)
- NPR2 (natriuretic peptide receptor 2)
- NR2F6 (nuclear receptor subfamily 2 group F member 6)
- PDIA6 (protein disulfide isomerase family A member 6)
- PMP22 (peripheral myelin protein 22)
- PMPCA (peptidase, mitochondrial processing subunit alpha)
- PNLIPRP2 (pancreatic lipase related protein 2 (gene/pseudogene))
- PSTPIP2 (proline-serine-threonine phosphatase interacting protein 2)
- PTPN22 (protein tyrosine phosphatase non-receptor type 22)
- RARB (retinoic acid receptor beta)
- REX1BD (required for excision 1-B domain containing)
- ST3GAL6 (ST3 beta-galactoside alpha-2,3-sialyltransferase 6)
- TEFM (transcription elongation factor, mitochondrial)
- VIPAS39 (VPS33B interacting protein, apical-basolateral polarity regulator, spe-39 homolog)
- XPNPEP2 (X-prolyl aminopeptidase 2)

Down-regulated or lower (59):
ITPR2 RELB FKBP14 PRPF4 CEBPZ ANK1 CXCR4 FLJ42627 DECR2 BNIP3 ENSA DUSP26 CYP2E1 TJAP1 CDH3 CAPN9 AARS1 IFNAR1 KLHL9 IGHM KAT8 SFRP1 CLU KCNN4 PPP1R14B
PLEKHH3 DTX2 STX4 KIAA0509 AP1S1 QKI MPZL1 COPZ1 PRDX6 DMC1 GATA1 NT5C CYP4A11 CTSE DNMT1 CXCL2 AKIRIN2-AS1 C2CD2L SCP2 GDF10 RPA2 MEAK7 ELOVL6 MPP3 CEP68
MIA2 ZSCAN32 ALOX5AP COPS7B KCNMA1 PRKX CYP1A2 P4HA2 MTMR1
